Organism: Homo sapiens
Source: Enrichr library SysMyo Muscle Gene Sets
Set type: genes differentially expressed in disease samples or models against controls
Resource: http://sys-myo.rhcloud.com/

Up-regulated or higher (158):
CEBPB, RND3, ZNF813, METTL18, FOXP4, NNMT, FKBP5, CPEB4, CD274, TACC1, ZNF502, SLC31A2, FNIP2, AQP1, OGN, SOCS1, NEK11, VSIG4, CDC37L1, LONRF1, BBS10, ARPC1B, RHOC, ANXA2, OBP2A,
ATP1A1, TMEM39B, CCN2, LRRC8A, ACP4, AC011525.4, FNBP1L, SCUBE3, BMP2, TSKU, STX2, NOP53, SOCS2-AS1, AZGP1, ZNF491, ZNF189, RAB31, RP11-21L23.3, DDIT4, ZNF140, ARRDC2, GPR26, RP11-385F5.4, CMA1, ANXA5,
CD163L1, AEN, CYP1B1, MCL1, PCED1A, GADD45G, HSPB9, RP1-202O8.3, LINC00421, REC114, ZBTB16, TMTC1, GADD45B, RIN2, S100A11, PXDC1, VAX2, RP13-20L14.1, B3GNT7, POLN, FAM107A, LRP5L, PGBD2, PER1, IGKV1OR2-108,
CACNG7, RP11-470M17.2, FUOM, PTPDC1, TEAD3, RAPGEF3, MTHFD2, PIK3R1, NSG2, SNHG8, UCN, FRAT1, HMGB3P30, IP6K3, CC2D1B, FGFBP2, SLIT1, APC2, RP5-1031D4.2, TSC22D3, TNFRSF12A, CCDC68, XIRP1, PHLDA3, NES,
F13A1, ZNF652, RPL3, LINC00540, TMEM204, EDNRB, CENPC, RFTN1, RP11-461A8.4, CDH19, CYP4B1, CCND3, ARHGAP45, RP11-403P17.4, MRC1, CEBPD, KRABD3, RP11-110H1.8, PAPSS2, SAMHD1, PIGA, RSRP1, GDPD3, GGT5, RDH16,
RP11-65J3.14, RPS10P5, PDE7A, SNAI2, SLC22A2, PACSIN3, RP11-219B4.3, RP11-225H22.4, AC004947.2, RP11-756D7.2, ERRFI1, TNS2, PCOLCE, MGP, KLF9, MT1E, OR7E47P, RGCC, C1QB, ZNF135, IFITM2, LUM, IL22RA1, JAML, EEF1D,
TRMT5, HCLS1, QTGAL, KIF13B, FGD4, DYNLT5, NFKBIA, C1R

Gene list: MGS585 Human myocardium ischemic cardiomyopathy after Novacor v before GSE21610
Study: GSE21610
